Organism: Homo sapiens
Source: Enrichr library LINCS L1000 Chem Pert
Set type: genes differentially expressed after treatment with a drug or compound
Resource: https://clue.io/

Up-regulated or higher (37):
DPYD IGHM CHI3L1 NIBAN1 GOT1 PHGDH KYNU CHAC1 IFITM3 SELL CLMN CD200 PLBD1 ATF4 SLC1A4 UGT2B28 MARS1 ATP6V1D PCK2 DDIT4 SLC38A2 SLC7A11 EMX2 ASNS SH3TC1
CXCL13 HMGCS2 MTHFD2 CBS SULF1 ST6GALNAC2 SLC38A1 H1-0 STC2 SERPINA1 MME IDO1

Down-regulated or lower (46):
ADAM9, AKR7A2, BNIP3, BNIP3L, CBX3, CD24, CFD, COL14A1, COL15A1, EFNB2, FABP5, FXYD3, GBE1, GOLGA8A, GPX3, H1-2, HSPB8, IFIT1, IGF1, IGFBP4, JAG1, LAMP5, LAPTM4B, MAPK13, MARCKSL1,
MEIS1, NR2F2, P4HA1, P4HA2, PAICS, PEG3, PGM1, PLIN2, PTHLH, RAB11FIP1, RBP1, SEC61G, SFN, SRPX, STAR, STK10, TBX3, TENT5A, TFF3, TFRC, TKTL1

Gene list: LJP005 HA1E 24H-pelitinib-0.12
